Organism: Homo sapiens
Source: Enrichr library LINCS L1000 Chem Pert
Set type: genes differentially expressed after treatment with a drug or compound
Resource: https://clue.io/

Up-regulated or higher (55):
MEIS3P1, NPR2, ZSCAN12, KCNK15, GADD45A, ZRSR2, COCH, GULP1, RPA2, BCR, LPGAT1, FXYD5, ATP6V0E1, CEP57, ATP5PO, CALY, NBR1, TRAPPC3, AKR1C1, MNAT1, SOX11, ZSCAN16, APBB2, ZPBP, RRP1B,
IL15, PTH, ZNHIT1, ITFG2, MIF, BATF, MT1G, ATP2A3, CCL25, GNAT1, TSPAN6, DOCK9, ZNF93, RAB11FIP2, NREP, CPNE6, MTMR7, BSPRY, NOTCH1, KLK8, C5, ZYX, NCR3, DSG2, MAP2K2,
NAXD, ZZEF1, DR1, CDK10, MVB12B

Down-regulated or lower (58):
- AAK1 (AP2 associated kinase 1)
- ABCC6 (ATP binding cassette subfamily C member 6)
- ABCC8 (ATP binding cassette subfamily C member 8)
- ADRA1A (adrenoceptor alpha 1A)
- AHNAK (AHNAK nucleoprotein)
- AKAP13 (A-kinase anchoring protein 13)
- ALDOB (aldolase, fructose-bisphosphate B)
- AP3S2 (adaptor related protein complex 3 subunit sigma 2)
- APMAP (adipocyte plasma membrane associated protein)
- ASAH1 (N-acylsphingosine amidohydrolase 1)
- ASXL2 (ASXL transcriptional regulator 2)
- ATG9A (autophagy related 9A)
- ATP2B1 (ATPase plasma membrane Ca2+ transporting 1)
- ATP6V0E2 (ATPase H+ transporting V0 subunit e2)
- ATXN2L (ataxin 2 like)
- BHMT2 (betaine--homocysteine S-methyltransferase 2)
- CACNA1A (calcium voltage-gated channel subunit alpha1 A)
- CAPZA2 (capping actin protein of muscle Z-line subunit alpha 2)
- CCL18 (C-C motif chemokine ligand 18)
- CDC14B (cell division cycle 14B)
- CHIC2 (cysteine rich hydrophobic domain 2)
- CHL1 (cell adhesion molecule L1 like)
- CNOT4 (CCR4-NOT transcription complex subunit 4)
- CREB3L1 (cAMP responsive element binding protein 3 like 1)
- CUL9 (cullin 9)
- CYP3A43 (cytochrome P450 family 3 subfamily A member 43)
- DECR1 (2,4-dienoyl-CoA reductase 1)
- DNAH3 (dynein axonemal heavy chain 3)
- DNAI2 (dynein axonemal intermediate chain 2)
- DNTTIP2 (deoxynucleotidyltransferase terminal interacting protein 2)
- ECPAS (Ecm29 proteasome adaptor and scaffold)
- EIF4B (eukaryotic translation initiation factor 4B)
- ELSPBP1 (epididymal sperm binding protein 1)
- ENPP1 (ectonucleotide pyrophosphatase/phosphodiesterase 1)
- FAM234B (family with sequence similarity 234 member B)
- GAR1 (GAR1 ribonucleoprotein)
- GNL3L (G protein nucleolar 3 like)
- HEY1 (hes related family bHLH transcription factor with YRPW motif 1)
- HLA-DRA (major histocompatibility complex, class II, DR alpha)
- HLTF (helicase like transcription factor)
- HOXA11 (homeobox A11)
- IFNA2 (interferon alpha 2)
- IL16 (interleukin 16)
- IQCH (IQ motif containing H)
- LSM14A (LSM14A mRNA processing body assembly factor)
- MTERF3 (mitochondrial transcription termination factor 3)
- NPAS1 (neuronal PAS domain protein 1)
- NPRL3 (NPR3 like, GATOR1 complex subunit)
- PLEKHH3 (pleckstrin homology, MyTH4 and FERM domain containing H3)
- RANBP3 (RAN binding protein 3)
- SFRP1 (secreted frizzled related protein 1)
- SMYD3 (SET and MYND domain containing 3)
- SPDL1 (spindle apparatus coiled-coil protein 1)
- STX1A (syntaxin 1A)
- TMEM230 (transmembrane protein 230)
- ZFAND5 (zinc finger AN1-type containing 5)
- ZKSCAN5 (zinc finger with KRAB and SCAN domains 5)
- ZWINT (ZW10 interacting kinetochore protein)

Gene list: CPC006 MDST8 6H-cyclosporine-10.0
